# LJP008 PC3 24H-MK-1775-0.12

Organism: Homo sapiens
Source: Enrichr library LINCS L1000 Chem Pert
Set type: genes differentially expressed after treatment with a drug or compound
Resource: https://clue.io/

Up-regulated or higher (36):
ASS1, BCL6, SYNM, ZNF652, MAB21L2, SCRG1, DDAH2, RPS4Y1, EPHA3, DMAC2L, PALLD, CRIM1, CSRP2, KRT14, PDE1A, EIF1AY, COL14A1, GUSBP3, GPM6B, USP6NL, PRKAR2B, PTGDS, SCD5, CKLF, H2BC12,
KIF5C, DDX3Y, DES, TRIP6, H2BC12L, SCPEP1, EGR1, SNCA, ID2, FRZB, MGP

Down-regulated or lower (33):
- ADI1 (acireductone dioxygenase 1)
- AKAP12 (A-kinase anchoring protein 12)
- AKR1B10 (aldo-keto reductase family 1 member B10)
- AKR1C2 (aldo-keto reductase family 1 member C2)
- ALDH1A1 (aldehyde dehydrogenase 1 family member A1)
- ALDOA (aldolase, fructose-bisphosphate A)
- CA12 (carbonic anhydrase 12)
- CADM1 (cell adhesion molecule 1)
- DDAH1 (dimethylarginine dimethylaminohydrolase 1)
- EIF5B (eukaryotic translation initiation factor 5B)
- EPCAM (epithelial cell adhesion molecule)
- GALNT6 (polypeptide N-acetylgalactosaminyltransferase 6)
- IFITM1 (interferon induced transmembrane protein 1)
- IGHD (immunoglobulin heavy constant delta)
- IGHM (immunoglobulin heavy constant mu)
- LRRC15 (leucine rich repeat containing 15)
- LYZ (lysozyme)
- MAL (mal, T cell differentiation protein (MAL blood group))
- MARCKSL1 (MARCKS like 1)
- PDLIM1 (PDZ and LIM domain 1)
- PITPNC1 (phosphatidylinositol transfer protein cytoplasmic 1)
- PLOD2 (procollagen-lysine,2-oxoglutarate 5-dioxygenase 2)
- POSTN (periostin)
- PRKCH (protein kinase C eta)
- SCD (stearoyl-CoA desaturase)
- SERPINA1 (serpin family A member 1)
- SFTPA2 (surfactant protein A2)
- SFTPB (surfactant protein B)
- SMARCA1 (SNF2 related chromatin remodeling ATPase 1)
- SORL1 (sortilin related receptor 1)
- TFAP2B (transcription factor AP-2 beta)
- TGFBR2 (transforming growth factor beta receptor 2)
- UGP2 (UDP-glucose pyrophosphorylase 2)
